Organism: Homo sapiens
Source: Harmonizome dataset LINCS L1000 CMAP Chemical Perturbation Consensus Signatures
Set type: small molecule perturbation
Association: gene-small molecule associations by differential expression of gene following small molecule perturbation
Measurement: gene expression by L1000 assay

Increased expression (205):
PSMB4 OMG CCNO OLIG2 ACVR2B RAB27A LDHB ZNF43 FOXJ1 ZHX3 DNAH7 IQCK KCNJ16 NFKBIA ADCY8 SNF8 HS3ST1 NFIX SLC37A1 ANXA11 NIT1 PLCH1 FKBP4 CSF1 DGLUCY
ZNF253 SLC9A8 TRAF3IP2 LMF1 MCF2L HGSNAT IL4R IKBKB HIPK2 CPD RPS11 TSPOAP1 UCHL1 KAT5 ZNF274 KIF25 ENTREP1 LTF BCR ADAM28 CRYAB GORASP1 ITGBL1 FUZ ARHGEF17
ST7 DPP3 NCKAP1L PARP3 ALOX5 TMEM231 TRAPPC9 MIR9-1HG B4GALT5 TRAPPC6A GRIA2 GMPR2 WBP1L LRRC23 RALY PIR CIB1 ALOX5AP PWP2 GALNT12 POU6F1 YIPF2 STX4 DEXI TIMP4
TNFSF13 TNC GABRA6 SSH3 GGT5 ASPH PIERCE1 CUTC GPR137 DEAF1 SLC2A1 GPR132 AP1G2 LPAR2 PLTP SF3B2 MACROD1 USP14 PAQR4 ZNF282 KDM5B HLA-DRB6 NHERF1 SLC26A10P MUC5AC
DYNLRB1 ALDH3B1 ZDHHC4 ZER1 GSTP1 PAX8 MAGED1 TNFRSF9 IFNB1 EXOSC7 POLD2 TCL6 ATP4A GGA2 DTNB WSB1 CA8 PLP2 HLA-DMB LRBA NQO1 BBOF1 TMEM248 KCTD14 TERF2
NCAN CCS F13A1 GCNT1 LOX KMT2A UCP2 MDK SPINT2 MIR124-1HG RALGDS LGALS9 BRINP2 SNTA1 TALDO1 BCL7B CTSB ZNF93 NMB ELF3 CHD8 TMC6 MALT1 GMIP COPZ2
SOD1 FGFR1 SLC29A2 SLC22A5 RPL34 NDUFB11 RFX3 ELANE GPRC5B HIP1R PIK3R1 CCL18 H2AX VAV1 MCOLN3 CAPN1 POMZP3 NBAS MR1 ZNF280A DRAP1 LTBP2 PDE9A ALOX15 SLC35A2
COMT MKRN3 DNAAF1 LOC155060 C3 ST14 FARP1 ZNF592 SLC6A6 ANKRD6 CCL17 TP53I3 CHIA TMEM43 CDH22 HSPB1 PHC1 EFHC2 CCR6 ENTPD3 PPP1CA ZNF205 PLXNB1 RRAGD AMBRA1
CD1C CSN1S1 DLX6 PSMD13 CFAP45

Decreased expression (288):
GFOD1, TES, FETUB, DCHS1, GAS2, PRR15L, AADAC, FABP1, MTERF3, OTC, PPIP5K2, UNC93A, SKA1, FRMPD1, NR5A2, NVL, RAPGEF4, UGT2B4, NAALAD2, SULT2A1, GIPC2, SLC38A4, RAB33B, RAPGEF5, ABCG5,
SAP30L, PRKACA, ELOVL4, A1CF, IL36RN, ATP11B, NR1H2, HOXD3, CHODL, CHRM3, SCN11A, AKR1D1, CYP3A7, IL36G, FOXD2, WDR7, CPN2, REEP1, POLR3G, ALLC, MINDY3, LDB2, ISOC1, CETN3, RAD17,
GATA6, PCK1, F10, FER, CRYBG3, ASCC3, ADH6, AGXT, UFM1, MBL2, CHD1, SERPIND1, YTHDC2, SRY, PPT1, CYB5R2, RXRG, PROC, SLC12A2, DSC1, SEPTIN10, TCF21, NARS1, KLKB1, PDZD2,
ATP8A2, NAT2, AFM, ABCA8, F12, ERBB3, KNG1, PPEF1, PANK3, MEST, ADAM23, TXNL4B, SLC2A2, STK3, UPF2, PTPN11, SAR1A, CRHBP, ALOX12B, MTTP, PLA2G2F, PLG, FBXW2, CYP7A1, LCE2B,
CDO1, GSTA3, F13B, SLC34A1, MTRR, CPB2, G6PC1, LY6G6C, CNPY3, KDR, MYH15, SCN7A, ACP3, TSHZ2, MEX3C, AASS, TAF1A, MYH8, MPZ, SLC17A4, USP6NL, ETNK2, ARL15, CLEC1A, RPP40,
DSG1, SPRY4, EFCC1, CFHR5, APOA1, HOXA4, LDHAL6B, CDH5, ELAVL2, MIA2, GPLD1, UPB1, GLP2R, H2AC6, SERPINA4, HSD17B6, VNN2, LRIT1, DHX15, PLS3, MEP1A, ABCB4, KLK10, RIC8B, FKTN,
FAM13B, FBXO24, HCFC2, EPB41L4B, SMYD3, FST, F9, GHR, SKIC3, HEPH, APOC3, C6, SERPINC1, ANGEL2, RIOK2, ATRNL1, AMBP, ENTPD5, PIEZO2, PPP2CA, NID1, AZGP1P1, GNMT, HSPBAP1, GRM7,
TTR, NR1I3, SOWAHC, INSL3, EIF4G2, FXYD7, DMXL1, SOX5, PLXNC1, SMC5, HSD17B1, C6orf62, CALD1, DENND2A, RBFOX1, MBNL3, EML1, UGT2A3, PTPN21, HOXD1, LILRA1, ERC2, FCN2, KIF23, ADAM2,
ATP10B, FZD9, ANGPTL3, LPAL2, AFP, MTMR9, FGL2, PAH, ART4, GNG12, FBXO28, PACC1, PSORS1C2, TRAF3IP3, CENPQ, RUNX1T1, NTRK1, CUL3, GADD45A, KLK5, TAC1, MYRIP, APOF, SLCO1B1, OCRL,
ALDH7A1, SLC17A6, CDSN, HTR7, GPR22, ZGPAT, QPCTL, ERVMER34-1, ERGIC2, NPC1L1, GSTA1, AFG2B, SLC17A1, CYP39A1, ASGR1, RCBTB2, SLC30A10, TFAP2A, SCN9A, DEGS1, GPR176, APCS, ACYP1, MRPS10, TAF11,
APOA2, ANG, RAD51, CACNA2D3, PPWD1, PRG4, WNT10B, TTPA, CAPZA1, CFHR4, PRPH2, TCP11L1, BHMT, CYP19A1, EPHA3, NRG1, MAGEC3, PNPLA3, ETAA1, OR2J2, HPR, C10orf88, DCP2, TDG, EFNB1,
CNTNAP2, ABCA6, SERPINA7, ISCU, UBE3B, SH3TC2, LAPTM4A, GPC5, CILK1, CALML5, GPR88, ZNF271P, LPA

Gene list: BRD-K32983008
